Gene set: LJP006 HCC515 24H-lapatinib-0.37
Species: Homo sapiens
Database: Enrichr library LINCS L1000 Chem Pert
Set type: genes differentially expressed after treatment with a drug or compound
Resource: https://clue.io/

Up-regulated or higher (70):
SEL1L3 CDKN2A CYP4B1 JUP GSTP1 CYP1B1 VAMP1 EPHX1 SPINT2 OSBPL1A PAPSS2 SCNN1A VTCN1 TPM2 TM7SF2 UCP2 CFB AMACR FGG NR2F2 CLU PXDN LCN2 SERPINF1 NUPR1
CAPN1 HSPA1A PDZK1IP1 TTC39A GPNMB GSTK1 NEBL PYCARD CXCL5 KRT8 P2RY14 GSN CFD PLAAT4 PPL H2BC5 SLC6A14 XBP1 SERPING1 MSLN IFIT1 PAK1 SULT1A1 ABLIM1 GRN
GAB2 PRSS23 MUC1 MYL9 LAMP2 FOLR1 AMDHD2 CDH1 SCD PLAAT3 MVP SLPI IDH1 MSMO1 HMOX1 KRT7 BBOX1 QPCT DEPP1 RARRES1

Down-regulated or lower (49):
GAL COL6A2 FOSL1 RRM2 NT5E COL1A2 LOC100506168 COL6A1 GEM KCNMA1 PHLDA1 SIK1 COL6A3 COL3A1 EIF4A1 TMEM158 DUSP6 EIF4E EIF5 CEP57 FXYD5 PLA2G2A IER5 STK10 DUSP2
MAD2L1 KIF14 TWIST1 CYTH1 MAFF DUSP4 PPIF ABCC5 CCND1 ARNT2 PTGER4 RCAN2 CDC42EP3 S100A2 CCNF PHLDA2 IER3 ATF3 DNAJC9 CAMK2N1 IL13RA2 CD83 DKK1 E2F2
